Gene list: CRCGN015_MCF10A_48H:H23
Species: Homo sapiens
Database: Harmonizome dataset Carcinogenome Chemical Perturbation Carcinogenicity Signatures
Description: CH-223191 33.62 um perturbation at 48 h in MCF10A (Carcinogenome)
Set type: small molecule perturbation
Association: gene-small molecule perturbation associations by differential expression of gene following small molecule perturbation
Measurement: gene expression by L1000 assay

Increased expression (440):
CXCL2, PMAIP1, SQSTM1, JUN, PTGS2, PCK2, ASNS, ATF3, GARS1, CXCL3, HERPUD1, UBQLN2, CHAC1, EGR1, DNAJB9, IER2, SARS1, LOC128125814, SLC3A2, ZFP36, PPP1R15A, CDPF1, ENAH, TRIB1, AARS1,
EDEM1, GSTZ1, HBA1, GFPT1, RELB, IL23A, CCNA1, UPP1, LRRC32, H2BC21, VSIG2, MMP10, STIMATE, HDAC9, TJAP1, MAP3K20, CYP4F11, TMEM184B, SLC7A11, ZFAND3, MTHFD2, CAMTA2, TRIB3, IL32, WARS1,
MYH9, GTPBP2, RMC1, SLC1A4, GCC1, CARS1, SHMT2, JOSD1, GAGE8, SIRT1, IL1A, NXPH4, RNMT, HPR, TGIF1, DUSP8, ATF4, WIF1, KLC3, LOC102724560, CERK, WASHC5, MAFG, KDM6B, BYSL,
APPBP2, NPC1, EDC3, IL24, CLDN14, CXCL8, TNFSF15, AP5Z1, RUFY1, LARP6, NFKBIA, TMPRSS6, EMSY, GADD45A, RBM15B, ICAM1, HIVEP1, IFRD1, ATP6V0D1, KCTD13, WBP2, IL10RA, IGF2R, RHEX, DDAH1,
CST2, LOC105379278, OXSR1, MARS1, RNF25, JUND, GDF15, ZC3H12A, SAP130, RRS1, BSDC1, FICD, CADM1, ZHX2, NAGK, ZNF212, ELMO1, LIN37, NIT1, YARS1, HIVEP2, SMPDL3B, TNF, DAPK3, XIAP,
CPSF7, SDC4, CCL20, SULT2A1, ARID3A, ST18, SIGLEC9, TET3, NRBP1, FAM168B, PLA2G1B, PUM1, CSF2, FOXO3, SAGE1, CYTH1, CD2AP, C4BPA, PDXDC1, HMOX1, CLEC5A, SLC38A7, ZNHIT2, NIBAN1, OSGIN1,
CD2BP2, SPSB1, ZBTB10, RTN4, PFDN2, LRRC15, PRR36, SMR3A, ADGRG1, RELA, MGAT4C, SLC6A16, H2BC17, WDR46, PGAP6, HAO1, RIPOR2, WDR7, CPB2, ZNF549, IL10, EHD1, CFHR5, PTPRJ, SAP30BP,
SLC2A14, ETS1, PI4KA, TBC1D17, DPF2, SHC2, NFE2, THEMIS2, TTPA, GDPD5, HLX, GTF2H4, TNFRSF12A, ARRB2, NARS1, PF4V1, HCK, SEC61G, NMNAT2, CNOT3, HYOU1, CDK3, PTPN1, BTG2, ZNF557,
ADCYAP1, ANKRD12, PRSS16, LYPLA1-TCEA1, SLC7A5, RAB29, SELENBP1, PRSS22, USP36, CSN1S1, SLC27A3, ARMCX3, MAGEA4, SLC34A2, TRPM2, HMGA2, NFKBIE, MGRN1, MYRIP, NEDD9, STX3, INHBA, LOC124907012, OPLAH, ANGPTL3,
MS4A2, CCR2, RORC, PHGDH, PACSIN2, MMP1, PLEKHF1, KRT75, STXBP5L, MEF2B, SLC30A10, ASGR2, SUPT6H, ZNF217, PRKCH, NCF2, MAP3K7CL, IL5, SLC2A2, PHKG2, PMM2, VPS37C, DNAJC6, CNNM1, RFNG,
ADH6, IKZF3, GABBR2, PRELID3A, TUFT1, CLCN6, TLL2, ZNF804A, TMEM41B, SAFB, CBL, TREH, WNT7B, GATAD2A, ATXN2, OTC, ADAM2, TMEM265, MTCH1, CYP26A1, ZFPL1, DNAJB2, PEX5L, IFNA2, DEPDC5,
NDEL1, MORC1, SRF, FOS, SLC2A3, R3HDM4, TRIM49D2, IL6, SLC23A1, CREB5, NR1I3, CDC34, CST5, TMEM144, ENO2, CEP192, ADARB2, BICRAL, MAPRE2, SAMD4B, CACNA1C, PACS2, PGGHG, CCL7, HS1BP3,
H1-0, EDN1, PRKRIP1, SLC2A6, ZNF444, TBCC, ARMCX5-GPRASP2, MCF2L2, TNFSF18, HSF4, HSPA13, P2RX4, ALAS2, EFL1, BAX, RASAL1, LUC7L, RNPEPL1, USP11, LMO3, SLC14A1, NFKB2, LONP1, MUC16, RAPGEF3,
FOLH1, CEACAM4, ARL4C, PIAS4, MOCS1, MAGEC1, TAF13, STC2, LRRC2, SIRPA, MARK2, MTUS2, CACNA1E, PPEF2, PSAT1, FRAT1, HIRA, SYNE3, CLEC16A, SLC33A1, EFNA2, CYP7A1, F5, SOD2, NAB2,
HBP1, BBC3, PPFIA4, QPCT, BRD4, PTPRR, NOSIP, LCN2, HMBOX1, AANAT, NRXN2, CELA2B, ZNF674, GIPR, ATG2A, IRF6, CAPN1, TLE4, GPT, CHD6, IER5, CD37, ARSA, CBX4, FCAR,
SLC38A2, DENND4B, CRIPTO3, YIPF3, GJA3, IL25, LRAT, SLC38A4, AICDA, DRAM1, GAGE1, CDC37, JADE3, ASGR1, GORASP2, CASKIN2, PLA2G2F, MICAL3, SPATA17, PSKH1, RFX3, ATXN1, SERPINB9, VIPR1, INSIG2,
CHRM5, OR2H1, SSX4B, ADH1A, CPTP, MIER2, GRIN2A, SLC6A9, AKR1C4, KLRF1, GPKOW, ZYX, CUL7, CHST1, FMNL1, SPANXB1, FTH1, S100A1, PIGR, MDM4, NABP1, TAF1A, KATNIP, EPHX1, PCDHB8,
SLC35F5, FDXR, MON1B, STBD1, HAPLN2, GPR15, FAM117A, H2BC11, TERT, ZNG1A, MOBP, ZBTB7C, SART1, ETV6, SMR3B

Decreased expression (486):
MSMO1, PCNA, CDC20, MAPK13, XPNPEP1, CDC25B, PSMG1, NCK1, RXYLT1, MRPS2, CEBPZ, VDAC1, ELOVL6, CCNA2, HSPA14, CDK1, SLURP1, BIRC5, GTF2A2, DCLRE1A, TUBA1B, RUVBL1, DDHD2, CDKN3, TSPAN3,
STOM, ADI1, UROS, LSM3, ANXA3, POP5, FASTKD3, PPA2, ZNF32, MRPL3, MRPL39, LSM1, NIT2, CRTAP, TIMM9, DHX29, PEX2, NDUFB5, NDUFB6, TMCO1, SIGMAR1, ATP5F1C, COMMD8, MAD2L1, VRK1,
FKBP3, PARP1, MYCBP, HADH, SMAGP, CCNB2, CDC123, PPIC, PCBD1, POLE2, SH3D19, METTL8, PHKB, SKP1, OXSM, GCSH, BRF2, ATRAID, RPA3, RWDD2B, LSM4, NDUFB3, TMEM168, MPC1, DCTN3,
ABHD10, TUBA1C, S100A8, APOO, MRPL34, PBK, DCK, NLRP2B, SUCLG2, ENTR1, DEPDC1, MYC, PCLAF, RBMX, PUS7L, TMBIM4, KIF14, PNPO, SPDL1, NDUFA8, SLC25A46, S100A3, DDX46, SESN1, RWDD1,
DSN1, PPCS, MRPS27, GINS2, RPIA, TTK, ATP5MC1, DECR1, SLC35A5, VDAC3, TFCP2L1, KIF20A, IGFBP7, TSPAN6, LDHB, BARD1, RLIG1, SUB1, PIK3R4, ITGAE, SNRNP25, TMX1, ATP5ME, RPL27A, MRPS30,
LDHA, RABEPK, LANCL1, DLGAP5, CSE1L, COQ4, PEX3, IL18, NUP133, SLC41A3, ZDHHC6, NELFB, COL17A1, MRPS22, ADD3, MTIF2, MPZL1, POGLUT2, LAMB1, UNG, PSMA4, IARS2, STOML2, CRYZ, CLCA2,
ERLIN2, STMN1, CAMLG, POLR2F, PRC1, TBC1D19, CHMP6, S100A14, GGH, TCEAL4, ARL5A, NUP37, COQ2, EBNA1BP2, DMAC2L, PSMD10, USP1, CISD1, ECHS1, THYN1, SLC30A9, ASH2L, HDDC2, NUP43, HMG20B,
SYNJ2BP, HACD2, PLAC8, CENPA, SKIC8, COPS4, ITGB3BP, SPRR1B, FGFBP1, SETMAR, COX5A, HEBP1, GTF2H5, HEATR1, MIA, PTGES, INTS13, POLR2K, RSU1, MRPL12, TOMM22, LDHD, COQ3, SRPRB, SUV39H1,
CTSC, AHCY, CENPU, FDFT1, ATP1B3, PRELID3B, ACTG1, STN1, HERC6, EAPP, MAPKAP1, ATF5, SDHB, ATP5PO, TXN2, SPPL2A, CARS2, NME2, RFX5, DBF4, ALG6, GATB, RSAD1, FAM216A, RPL39,
NDUFA7, PRPS2, RPP40, WDR12, CENPM, G6PC3, MRPL17, SERPINB6, CKS2, ECHDC1, AKT1, LGALS3BP, PTDSS1, IDI1, TMEM33, CUTC, CASP7, TARBP1, NOLC1, PPIH, PMPCA, CYCS, POLR2H, XPA, CETN2,
FAM114A2, UBE2C, PDCD5, LBHD1, TCEAL1, ZDHHC24, RIDA, NME4, SRSF3, ASCC3, TEFM, RACGAP1, TOP2A, CHPT1, SDHAF3, RPS15A, TIMM8B, TMPRSS11D, SNRPF, TFDP1, DNAJC9, APRT, BTBD1, LSM2, UTP20,
POLR3K, POLR2I, NPY1R, B4GAT1, LGR4, TRIP13, TOMM70, PPP1R8, TWF1, NUBPL, RHCG, MCM10, OLA1, RAB5IF, HSD17B7, TMED3, BLOC1S1, BMPR1A, ANAPC5, SPINK5, CBX3, HMGB1, ALDH1A3, POLA1, HDAC2,
SLC25A12, HNRNPF, RBFA, ATP6V0B, ARL4A, NNT, POGLUT1, RUVBL2, AGPAT5, TIMM13, AKR7A2, SYPL1, ACY1, PCMT1, TMT1A, LY6D, LY86, LGALSL, CENPN, SLC25A5, TEX264, DUT, UQCRC2, ARPC5L, SNRPG,
ASDURF, MYL5, FBXO3, RPS3A, LRPAP1, TRIOBP, USP39, HSPA8, DPY19L4, TSEN2, ITGB1BP1, BLVRA, AUH, TIMM10B, UQCRFS1, NDC1, CLN5, UQCR11, SSNA1, HOXA10-HOXA9, PDHB, TIPIN, NDUFA1, ZBTB35, TUBA1A,
HSBP1, DCLRE1C, CA12, KIF23, KRT10, UQCRQ, UBE2NL, MPC2, SLC22A5, PRDX4, UBAC1, PEBP1, AP5S1, MRPL23, MTERF3, ABITRAM, STAMBP, TPX2, ECI2, CDK2AP1, RNF103-CHMP3, RRM1, ALDH9A1, DERA, HSDL2,
UBXN8, MBNL2, HLA-DRB4, SAR1B, PDSS1, TDP1, SOAT2, TMEM9B, ASF1B, GTF3C4, CKAP2, GALNT11, MRPS15, RAN, MOCS2, ATP5F1D, SDHD, RPS19, BAG1, RPS23, NHP2, MACROH2A1, ATP5PF, MCM5, IPO5,
SKIC3, BBS4, HACD3, KRR1, NUP54, NDUFS3, RPL23A, ATP5MC3, MRPS16, SNUPN, NACA, SRSF2, COA3, CCNG1, LYRM1, WASHC3, TMEM50A, MRPS33, SRMS, ERLIN1, MRPL42, GPN3, FBXO5, CLPP, GTF2H2C,
TLE3, DCTN4, TYRP1, PIMREG, TARBP2, IRX5, RBBP7, ABCC4, NDUFB7, COQ9, COLGALT1, FKTN, HMMR, SERBP1, CAND1, RTRAF, SHCBP1, FPGT, RPL35, HMGB2, POTEF, C1GALT1C1, MGST2, ENDOG, RPP30,
GLCE, NCOA4, NUDT1, TFB1M, CRNN, PIGF, OXCT1, EEF1A1, EMID1, MDH1, ALX1, EXO1, PROCR, ZMYND11, WWTR1, CPVL, PTTG1, GATD3, CD164, TOMM6, FANCI, TMEM38B, RARRES1, STX17, C1QBP,
SMC4, ZNF302, GSTA4, UXT, RPL27, SLC35A1, SPA17, TMEM147, NPY5R, DBR1, EDF1
